Silenced gene: FLYWCH1
Species: Homo sapiens
Database: CM4AI KOLF21J CRISPRi Gene Perturbation Atlas, Harmonizome

Up-regulated genes (183):
SPAG16, TSSK1B, TGS1, TMEM31, ABCA4, TSPYL1, IBSP, UMODL1, TMOD4, CFI, IL6, SPAG8, FMR1NB, OR4D10, SLC9A2, CPHXL, MST1R, PRB1, ZAP70, UGT2B15, TMEM139, COL15A1, ADGRB2, MAP3K11, EDN2,
ASIC4, SH3RF1, SBF2, CASP4, FOXE3, NUDT18, PVRIG, BTNL8, MAGEB3, UGT1A7, C20orf204, OR10A3, SPDYC, UTS2B, P2RY6, EPHB3, KLF1, CBLN2, PRKAG1, HES2, OR2A25, RBPMS2, PGAM4, SCRT1, WNT16,
FRMD8, DLL4, BHMT2, FCN3, CGB7, OR2J2, PATE2, CST7, TM4SF19, PLEK2, OR52E4, PIGZ, C9orf152, PRICKLE4, OTUD6A, RNASE3, WNT9B, DUSP29, SULT1C3, SYT2, ALDH3B1, GPR149, DOCK10, SMIM45, SLC36A2,
NIM1K, BLID, CD163, SLC6A18, CNTN6, TCHH, OPTC, RGSL1, ALDOB, CELA3B, NIPAL4, RAB24, IL5, NXPE2, GGT6, TMED6, SOST, FOXP3, ZC3H11C, BPIFB1, LRRC8C, TBX15, SLURP2, TBX10, POU3F3,
DHRS4, TIGIT, CRHBP, KL, IL36R, GPRC5D, CYP26C1, STOML3, PSMF1, MUC5B, CABCOCO1, XCR1, TMEM212, MYO15B, TBX21, HSPB9, DNAJC5G, WFDC9, MS4A15, ADGRF5, TCN1, ECM1, CALML6, ATP6V1D, SDSL,
PAPOLB, FGG, SPINK6, RBBP5, NT5E, ZNF584, GFRAL, DPEP2, SPATA31C2, SERPINA6, CIMIP4, DDX50, IL25, NBPF20, NINL, ZNF444, SLC35G6, POU4F1, ARMH2, GATA6, WFDC11, OR2AT4, SULT1A4, PCDHB8, SCNN1D,
DSG3, RNF183, NOTO, CSNK2A3, CHRNB4, RTBDN, CFAP99, LAMB4, CHAT, SLC22A7, NRN1, TARM1, PPY, CAPN1, SLC39A5, ZBTB16, CST1, CALHM3, PROB1, WBP2NL, THBD, KISS1, IL22RA1, GJB3, ANGPT2,
TMPRSS12, NXPE1, H2BC13, LAMP5, FHL2, IL2RA, ELP5, SLC9A4
